# Increased drug resistance in HUH-7 SR, sorafenib 5 µM

Organism: Homo sapiens
Source: BioGRID ORCS
Library: GECKO v2 (CRISPRn, knockout, Cas9)
Format: Pool, positive selection
Genes scored: 20471
Analysis: MaGeCK
Hit criterion: Score.3 (FDR) < 0.05
Study: Zheng A (2019), PMID 31903165

KO of the hit gene results in enrichment in the presence of sorafenib

Hits (1):
- KEAP1 (kelch like ECH associated protein 1): MaGeCK Score 9.36e-11

Cells: HUH-7 SR (Huh-7 Cell)
Setup: Drug Exposure, 12 Doublings, sorafenib 5 µM
Phenotype: response to chemicals
